SNX30
Homo sapiens, CM4AI KOLF21J CRISPRi Gene Perturbation Atlas, Harmonizome

Up-regulated genes (225):
ARHGAP20, ART5, CYP2W1, MYRIP, KCNJ4, IRF5, NOX3, EIF2S3B, ASPA, ASIC4, GOLGA6L4, MYL4, OSGIN1, PRAG1, SUGT1, RPS9, BTBD19, RTN1, RNF17, SAMD7, LRRC24, TEX38, ST6GALNAC2, HMGB4, C22orf23,
IL6, GNAT2, XPO7, ETFB, KCTD3, RAD9B, CBX8, CTRB1, IBSP, FGR, C1QL4, UNC13C, TNFRSF13B, CLEC4A, ITGAE, SET, TNR, VENTX, RAB2A, HACD2, TBC1D7-LOC100130357, RPL8, DDIT4, DAPP1, NPM1,
LRRC57, NR5A1, ZBTB33, CST7, DNA2, CD8B2, A4GALT, SH2D6, MS4A4E, S100A13, COL19A1, TMPRSS3, SLC22A9, HAS1, NLRC3, ITGB7, ERGIC3, FLNC, GNPTAB, HSPA5, SLC51B, KRT222, MROH2A, CNFN, PSMG2,
FOXP3, OR5B2, ETV7, B4GALNT1, AIFM3, POU4F1, CA14, APIP, SERPINB8, DOK2, HCST, MROH5, GARIN6, LTF, CIMAP1D, IQCJ, KRT17, CFAP107, F2, MAGIX, CD226, RPS8, URAD, XPNPEP2, PPP2R2D,
TBX15, S100A4, LECT2, GNA12, HDIP1, GPR27, CLDN2, ZNF648, LAMB3, C13orf46, DNAAF4, REP15, GPR149, ATOH8, SAMD11, CDHR5, VSTM2A, ARG2, C1QL2, CD52, PADI6, GALR1, UBA6, KLHL21, AGPAT5,
MUTYH, GNA15, RAET1E, CDK20, CDH5, HRH4, RPA4, CNOT1, CMTM3, PRSS50, CERKL, SEL1L2, MYDGF, PITPNM3, PRKDC, CD300A, PIGH, SOST, EFNA1, TLR6, NR1I3, AURKC, DMP1, ZNF787, SRSF3,
DNAJC22, ERVV-2, IFI6, ZNF354A, BTNL3, WIPI1, LEP, FAM187B, UNCX, SLC4A1, CXCR4, SLC10A4, MC5R, DUSP29, DUOXA1, MRPS24, ANGPTL8, RASD1, MOV10L1, DYNC1LI2, TTC36, PROX2, RAMP1, TTC16, GOLGA6L6,
BCL2L10, SURF1, PCDHB12, SLC46A2, DDN, PPDPFL, LY6G6F, ZAR1, CIMIP2C, LAX1, OR2T8, PIGZ, MND1, LRRC74B, TLX2, SLC6A2, DEFB131B, TBCB, CIDEA, LIPC, ATOH1, ZNF662, NLRP10, PCDHB1, NLRC5,
TBC1D13, FRG1, CD274, FETUB, USH1G, ZNF18, ATP11B, SSTR1, PARP3, VWA5B2, UBQLN3, SNU13, GOLGA6L10, LRCOL1, VCX3B, GXYLT1, ZNF564, GOLGA8M, FTL, MPV17L, HRG, DNM3, MSMO1, SOWAHA, CTAGE9
